Set: ELN
Species: Homo sapiens
Database: Harmonizome dataset LINCS L1000 CMAP CRISPR Knockout Consensus Signatures
Description: elastin. This gene encodes a protein that is one of the two components of elastic fibers. The encoded protein is rich in hydrophobic amino acids such as glycine and proline, which form mobile hydrophobic regions bounded by crosslinks between lysine residues. Deletions and mutations in this gene are associated with supravalvular aortic stenosis (SVAS) and autosomal dominant cutis laxa. Multiple transcript variants encoding different isoforms have been found for this gene. [provided by RefSeq, Jul 2008] (NCBI Entrez Gene Database, 2006)
Link: https://ncbi.nlm.nih.gov/gene/2006
Set type: gene perturbation
Association: gene-gene associations by differential expression of gene A following perturbation of gene B
Measurement: gene expression by L1000 assay

Increased expression (250):
TACSTD2, TCF4, S100A8, TXNDC9, PDP1, SIRT3, TLR4, TNC, CHI3L2, SPARC, GNAS, MEF2C, CLDN10, CD36, ALCAM, S100A7, FABP7, MAN2A1, NFKBIE, ELK3, PHACTR2, EDEM3, LAPTM5, GUCY1A1, NOTCH2,
PLCB1, LRIG1, LEPROT, DHCR7, KIF2C, SPINK2, EMX2, FRY, CDS1, GRAMD2B, NES, CTSK, FZD6, AP1S2, KRT7, SELENOP, CD59, HNMT, FAM3C, ATXN1, FGR, ARMCX2, SERPINB8, CD99, IGFBP5,
OXTR, FN1, A2M, RNASE1, PXDN, MREG, SGMS1, PEA15, PDE4B, MRTFB, LY86, CANX, FHL1, F13A1, SLC9D1, AQP4, PLPP3, HCRTR1, KLF10, SPRED2, SIRPA, FOXG1, MYBPC1, VCAN, SPON1,
PDGFC, ARMCX3, KMT5B, PTGIS, SNRPB, FGF13, TEX2, VPS72, GATM, RUFY3, CD200, NTRK2, RGS4, SELL, DIO2, MED13, ANXA5, DYNLL1, MCL1, LHFPL6, PLAT, TACC1, SPAG16, ZNF264, APLP2,
GABBR1, SOX11, CCN2, YIPF5, SRC, TSPYL4, TUBB2A, ZNF652, SPTSSA, CIT, NIBAN1, ATP6V1C1, IMPA2, SQLE, DPP8, SPOCK1, IRF8, PBX3, RTN4, DHCR24, SNTB1, SLIT2, TCTN1, LTF, PJA2,
GARS1, DRAM1, LDB2, EGR3, TNFSF10, CYBRD1, TRIM44, CX3CR1, PRNP, TAGLN2, BRINP2, SDC2, KPNA2, ZNF512B, LY96, HLA-DRB1, GDE1, AKAP7, S100A9, MAP4K3, CPVL, IKBKE, SORBS2, DIXDC1, YES1,
MEIS1, FMO2, TNFAIP6, ATP2B4, DNAJA3, CD84, MARCKS, CX3CL1, IDH2, THY1, PLPPR4, AHCYL1, GNAO1, INPP4A, DST, ST6GALNAC5, EMP1, SPATS2L, GUSBP3, PBX1, EXTL2, CPB1, UTRN, EIF4G3, HADHB,
SMC2, ARL5A, BEX4, CD300A, CEL, TIMP1, SH3GLB2, PDLIM3, KHDRBS3, CAMKK2, EFHC1, MAPRE2, MERTK, USP32P2, BCL6, PAK1, TRPS1, ASAP1, TMEM259, ACOT9, SLC15A2, CRIP2, DRC9, CD53, MAPK6,
TAGLN, RAPSN, CD302, CADM1, IFT81, LYPD1, PCLAF, ACVR1, CHI3L1, RXYLT1, COMT, TNS3, PANK3, FBP1, FBXW11, TBC1D9, ABI2, SMARCA1, IARS2, PLXNC1, ENPP4, RDX, HLA-DMA, UBE3B, TXNIP,
PLAGL1, CXCL14, CTSZ, FBN2, MMP2, LAPTM4B, UGCG, MED22, DDX11, CILP, ACADM, GET1, ADGRA3, SLC35E1, DNAJC16, ENG, PRR16, GLIPR1, DEFB1, RERE, RAPGEF4, TLK2, MOXD1, LZTFL1, EFR3A

Decreased expression (249):
CHP1, GPX2, LGALS4, ASS1, CEACAM6, S100P, IFI27, GPRC5A, TSPAN8, LSM5, ADIRF, SPINK1, CA12, MT1X, KRT19, NSG1, OLFM4, IFI6, FABP1, TFF1, GCNT3, CXCL5, CEACAM7, SERPINB1, SNAP25,
F3, CEACAM5, CDC20, CDH1, DHDDS, ADI1, CCL5, GATA6, CEACAM1, COCH, IFIT1, NVL, ADGRG2, MT1M, NDRG1, CES1, FA2H, INA, AEBP1, TESC, PENK, MX1, PLAAT3, H1-4, CD3D,
CYP4F3, UCHL1, ALDH3A1, TM4SF4, E2F2, KLF5, ARSL, CCL20, SPINT2, MALL, MMP12, MMP1, LEFTY1, CDH17, HSD11B2, TST, IFITM1, SUPV3L1, XCL1, TPD52, HNRNPL, PKP2, NUPR1, CACYBP, IGFBP1,
ASNS, FTH1, ARL14, RBM34, APOBEC3G, CFTR, CLCA4, PGF, SLC26A3, RNF128, NID2, APOA1, CDKN1B, PCK1, SCG5, PTGES, TFPI2, APOH, NUTF2, HOXB7, AOC1, CYBA, EIF5A, AVPI1, SRD5A1,
MT1G, CXCL13, ELF3, MCAM, AOPEP, KLRK1, BTG2, DDIT3, MMP3, NPTX2, MT1F, HERC6, NKG7, TSPAN4, JUP, TMEM87A, LGALS3BP, MUC13, ACKR3, SF3A2, DMTF1, CFH, KLRB1, RHOF, CDKN2C,
NR5A2, TMBIM1, LCN2, KCNK12, BIRC3, CARD10, ISG15, HSPA2, NTS, LGALS13, IGFBP6, GSE1, FKBP11, SPINK4, NUP50, CDHR1, ID3, CLTB, GALNT1, HERC5, CRP, UGT2B15, PGCKA1, KRT20, SELENBP1,
PCOLCE2, DUOX2, CXCL3, PIR, LYRM1, DERA, GOLGA8H, MKNK2, PPDPF, TAP1, CLC, ATP1B3, NEFM, PDCD4, MAF, ICOS, ALDH2, OASL, CD40, TFDP2, PSMB9, FCGBP, ST3GAL5, TGDS, PRR5,
ID1, BMP2, PPCS, CHMP4A, MAB21L2, AKR1B10, ATP10B, TEAD1, NBL1, FOXO1, RBPMS, ENOPH1, CALML4, CRYBG2, EIF1AY, UPP1, PDZD8, TAF13, DEF8, PPBP, NEFH, UGT2B17, PSMB8, TAX1BP3, RABGAP1L,
PTP4A2, CALML3, CRABP1, PDE10A, CTH, REX1BD, MORC4, IFNG, TAF10, IGFBP2, P2RX5, SULT1C2, CXCL9, ZNF580, MT2A, IFIT3, RSAD2, SLC22A1, GPX3, RAP2A, CACNA2D2, TUBA4A, LAMB1, MRPL18, PON3,
FERMT1, CCND3, ARG2, STMN2, DNAJC3, RAB29, SLC2A1, SF3A3, ITK, SAFB2, NEK3, TCN1, VTN, MB, MID1, MUC2, MBNL2, COL16A1, SSR3, ZIC1, INSM1, PPP1R13B, ISG20, SLC12A2
